Set: LJP008 PC3 24H-KU-55933-10
Species: Homo sapiens
Database: Enrichr library LINCS L1000 Chem Pert
Set type: genes differentially expressed after treatment with a drug or compound
Resource: https://clue.io/

Up-regulated or higher (62):
ABCG1, AGR2, ANO1, APOD, AREG, BASP1, BLNK, BST2, CEACAM6, CLDN1, CLIC3, COMT, COX7A1, DACH1, ECM1, EPHX1, FASN, FBLN1, FOSL2, GRN, GSN, HES1, HMGCR, HMOX1, HPGD,
HSPG2, IFI6, KLK11, LCN2, LGALS3BP, NEU1, NRCAM, PAM, PDCD4, PDZK1IP1, PHLDA1, PIK3R1, PKP2, PPBP, PROM1, S100P, SCD, SDC4, SEMA3C, SERINC3, SIK1, SLC12A2, SLC19A2, SLC38A1, SLPI,
SQLE, SQSTM1, STAB1, THBS1, TM7SF2, TMEM45A, TMEM47, TNNT1, TPD52L1, TSPAN13, VDAC1, WFDC1

Down-regulated or lower (46):
NPL, POLE2, TMEM176A, BBOX1, SCG2, FASTKD5, DOK5, TRIB2, IFRD2, FABP5, CGRRF1, EIF5A, COPS7A, CDC20, HOXB2, DLGAP5, SLIRP, S100A10, SLC2A5, RBP1, REG3A, GNA11, RGS4, GSDME, VPS28,
STMN1, TNC, MAGEA12, CASP1, SLC7A11, SPARCL1, HERC5, PLAC8, TOP2A, IMPDH2, TMEM176B, LMO2, TBL1X, ASPM, AGT, WT1, KIF14, PCSK1, SERPINA1, HMBS, CCNF
